Set: GSE210476 2 V 0 RUTAECARPINE HUMAN
Species: Homo sapiens
Database: Enrichr library RummaGEO DrugPerturbations 2025
Study: GSE210476
Set type: genes differentially expressed after treatment with a drug or compound
Resource: https://rummageo.com/

Up-regulated or higher (1154):
TMEM53, DSC3, IGF1R, CLCN6, GIMAP1, CABLES1, SKI, SPTAN1, TMEM86A, SNRNP48, ZFYVE19, APBB1IP, PIDD1, PER3, DPEP3, CLMN, TNK2, HDAC3, TACC3, NDST1, MRM1, OGFOD2, CMAS, BICRAL, BLTP2,
VPS26B, MYO9B, ZFP69, INPP4A, CBX8, VIPAS39, HS6ST1, SIPA1L3, ZNF738, TMEM39B, LRRC8C, STARD9, NUDT4, SYS1, PDGFC, LMBR1L, FFAR4, CEBPA, FAM13A, ACSS1, CHKA, TANGO2, ABHD11, M1AP, EEPD1,
ARFGAP2, ZNF568, NUCKS1, ABHD12, ACAD8, UBAC1, AP1G2, ARHGAP9, CBX7, BTBD6, SOS2, SEMA6B, ITFG2, INKA2, ZBTB14, MRFAP1L1, POLR3H, AKAP10, PIGS, NIN, HERC2, HMGCL, KIAA0513, IRF3, LDLRAD4,
ZC2HC1A, VAMP4, ZNF619, MINDY2, ZMAT5, KIF20B, GOLGA8N, MPHOSPH9, ANKRD44, TBC1D25, TSLIG3C, POLE3, SLC25A42, C19orf25, MRPL34, TIMM21, SDR42E1, MRPL35, TMEM42, VSTM2L, TGFBR2, DOK3, NIF3L1, EEF2K, TRIP6,
HEATR5A, TCHP, RASSF7, APH1B, RARG, TMEM216, ALAD, SRRM3, TXNIP, OR2J3, CCDC9B, NPHP4, SARS2, FNIP1, DNAAF10, TET1, PLEKHG4, EVI5L, ZCCHC24, FAM124B, FGD5, KLHL21, DOK1, TRIM32, DHRS7B,
SLC19A1, ZNF594, MYCL, P3H1, ZBED3, EXOC3, TRPT1, LETMD1, MBNL2, CCDC106, SLC17A5, ZNF616, ZNF69, KLC4, GGA3, NPAT, SSBP4, EVI2B, ESRRA, MIS18BP1, ZNF780B, ERCC8, RBM4B, PTGES2, PAQR4,
METTL21A, SCAI, CUL7, PEDS1, ZXDC, IRAG2, BLCAP, TBXAS1, ZNF605, TFDP1, MIGA2, AMACR, ZBTB26, MED24, CDR2, PANK1, C2CD5, BRF1, NUDT22, OSGEPL1, UPF2, MAP3K2, SLC27A1, TNRC6B, PHF3,
ZFP3, ZNF844, KLHDC2, NUDT13, HMBS, PCYOX1L, ESAM, OSBPL7, ZNF280D, ELP3, SLC36A1, COQ8B, XYLT1, TRIM65, ACSF3, SLPI, SMAD9, PSCA, GPR34, SIRT5, SLC16A3, USP48, FCSK, UVSSA, PTPN4,
CHCHD4, CD180, KCNJ11, CDHR2, BPTF, ARHGAP26, PFKFB4, DEPTOR, TASOR, PAGR1, DYRK1B, BRD8, RIMBP3B, TLN1, TMEM107, PNPLA6, PCNT, DNMT1, UXT, PIK3IP1, PHLDA1, GSE1, DUSP10, ERCC4, RAB11FIP3,
ARL2, RGS19, LYNX1, SLC6A6, SLC46A2, CABIN1, KAT6B, PHKA2, EAPP, MARVELD1, TAPBPL, DCXR, CACYBP, VASH1, FRAT1, GRAMD4, ZNF81, NOA1, USP3, ZNF512, TTC31, LCORL, TUBG1, PDHB, FOXK2,
WDR81, CPPED1, MXD4, BAIAP2, HBEGF, SH2B1, PCIF1, RAB11FIP4, ABCC5, SPPL2B, KMT5C, SHF, PRAG1, FOXO1, ARV1, TAS2R4, HACL2, NHSL1, IL17RA, RFXAP, ZNF33B, MGA, ANAPC5, RIN3, ARHGAP12,
TTC3, DNASE1, ZKSCAN3, PRKAR1A, DDI2, SLAMF8, ING4, BORCS6, PPP6R1, LNP1, ZNF175, CHD9, PLIN1, PRKAA2, SPOPL, SLC25A19, CPOX, SMARCAD1, UAP1L1, ARHGAP19, FAM76A, VDR, PPP1R21, PARVG, FAM117A,
TRIM66, GTPBP3, TBC1D3I, CEP85, GALT, SLC25A11, ZNF839, SLC7A8, SETD6, ARL3, NFS1, PCMTD2, CDK5RAP1, TEX264, ABHD15, RTKN, MAN2A2, CDPF1, SLC26A11, ZNF516, BAG4, CARD14, ZNF540, MKNK1, PPP1CC,
WDR13, EPHB3, NHERF1, ZFC3H1, TAF1, CYB5R5, ZDHHC24, UBL4A, ARPIN-AP3S2, DENND5B, ADCK1, PNPLA7, IQSEC2, TNRC18, SYNGAP1, DOCK11, MRPL55, ATG14, ZNF740, ZNF429, PARP16, GUSB, PSRC1, AP4B1, VPS8,
PLSCR3, ATP5MC1, TSPAN32, AKAP11, COMMD3-BMI1, C10orf105, DVL2, ANGEL1, ADORA1, MLLT3, PPIL2, SH3TC1, SEC31B, HENMT1, MARF1, CASP2, ATM, SLC17A7, C11orf21, COLGALT1, POLRMT, ZBTB44, DOLK, MPHOSPH8, ZNF10,
PGPEP1, MRPL57, FUT2, CNOT10, ZMAT3, CEP57, INTS15, ATOSA, UBIAD1, LIX1L, CD300A, KBTBD3, TOR2A, ORMDL3, RABEP2, SPAST, MLXIPL, HDAC4, CUEDC1, COG7, EIF2B1, NUP37, TBC1D24, ABHD10, GIGYF1,
CCSAP, SLC37A2, POLR1A, IHO1, ATP2A3, NUDT16, TOP3B, SLF2, ARL11, MTAP, STX10, HEXIM2, BLOC1S5, DIAPH1, DIS3L2, CHAF1A, CHCHD1, TNS2, FN3K, CYB561A3, D2HGDH, SIMC1, LRRC75A, PRIM1, HAUS8,
FES, USP20, CADPS, FGD4, STN1, MORC2, THYN1, CARD8, RPRD2, CCDC28A, HMGB2, EVI2A, INIP, LNX2, MXI1, ATRN, SH3PXD2A, PDP2, TBL1XR1, IFNGR1, FARSA, PARL, PPM1L, PROCA1, RHOBTB1,
CDC42BPG, PINK1, AURKA, CARHSP1, PLAC9, DHRS3, IFT172, FREY1, MZF1, OTUB2, DHX35, CCDC121, FBXL20, AVPI1, ATP6AP2, ZNF18, ULK1, TAF6L, ACOD1, IRF2BP2, RETREG3, TMEM223, YPEL3, EZH1, MAD1L1,
VPS51, ERCC5, PECAM1, KAT14, PKN1, CBX5, CRLS1, ZNF217, AKAP1, ZNF592, RNF125, APEX1, SLC39A7, ZFP14, ZNF117, SLC7A9, TTC39C, TMEM242, NCAPD2, LHFPL2, TUBA4A, NXPE3, KIF24, RASSF1, ANXA11,
PLEKHG5, RCOR1, ATP1B2, LGALS3, APPL2, C3orf62, SEPSECS, SAP30, XRCC1, SLC20A2, SAMM50, TMEM164, C9orf78, CUL9, CCDC66, TMEM198, NFATC3, INTS2, FLYWCH1, RARA, MBD6, APEH, CTC1, YAF2, DTWD2,
IPO13, DAND5, SUV39H1, MTHFR, DSN1, GPR162, SNAP23, TBC1D9B, WDR91, ASPSCR1, SNAI3, GOLPH3L, RBL2, ERCC6, THOC1, PEAR1, COL19A1, STON1, PPP1R3F, DEPDC5, MPZ, STK16, SRPK2, ELAC1, CORO1B,
PAQR7, ZFTRAF1, CELSR2, DHODH, KDM4A, TSPAN15, MED11, CASP9, NCBP3, CASTOR2, PFAS, KAT8, ARRDC2, CRTAC1, ZBTB48, TRUB2, TRIM46, FOXN3, ARHGEF16, IQCE, MLLT10, KCTD1, SLC46A3, NUP133, GTF2I,
ZNF212, CYB561D1, MANBA, SLC25A29, NUMA1, PIP4P2, DEF8, FCHO1, RNF166, TBC1D32, INTS9, BTNL8, EIF2AK1, EMSY, CYP1B1, MSH2, RAP1GAP2, ING5, MMACHC, RNASEL, UBTF, SLC35A1, SYNE1, CARD9, CACNA1G,
GLCCI1, SMARCA2, ATF6B, TRERF1, ENG, LDB2, RMND5A, CMIP, KDELR2, STK25, ETAA1, SLC9A1, PTGS1, STARD7, TCEAL1, NEK4, RPS6KA4, CCNE1, TFCP2L1, LAMTOR1, TSHZ1, LRRC27, NCAPD3, PYCARD, PRG2,
KLHL24, ZNF75D, ATG4C, STARD13, ZNF763, PEX2, ATG2B, PRMT9, GCC2, PHF21A, NUDT6, ABL1, TMCO4, ADAM10, SIRAL2, NUDT18, SSH3, DAB2, NFYC, KIAA0586, NUP85, ZFP64, FBXO3, CKAP2, FCRLB,
INO80E, KDM3B, C14orf93, SOX12, SMYD4, CCDC61, MAST3, BRAT1, AAAS, A2M, ORC5, TGFBR1, SLC35E2B, NOXA1, BBS10, OPA3, ACAD11, MAP3K12, HSD3B2, COA4, TAB1, SAMD1, R3HDM2, FGD3, MROH1,
GLYAT, C2CD3, TARBP1, GOLGB1, CLN8, PIK3CB, GIT2, PRDM10, LIN9, CEP192, NCKAP5L, TMEM121B, LMO3, TOMM40L, MGME1, SNX30, RSAD1, GPSM2, TRIAP1, KLF16, RECQL5, WAS, CBL, IL16, IFFO1,
DAGLB, C22orf39, ABI3, TRAPPC12, PRIMPOL, ANGPT4, ZNF106, ARMC7, ZNF623, CYTH4, AASDHPPT, TNKS, TSEN2, RFX1, ZMYM3, C9orf40, POLH, ALKBH6, JADE1, IRS2, JMY, MPZL2, QARS1, TFAP4, ATP23,
ITGA11, GRK2, STK11IP, TMEM143, PCM1, ENDOG, ZNF112, ZHX3, BTBD8, ZNF512B, TIMM10B, TRIM52, CCDC57, GLYCTK, SSH2, CENPI, IVD, SAC3D1, TMT1A, CDK10, GDE1, ZNF443, OPRL1, TBC1D22A, FKBP15,
XXYLT1, APMAP, GALM, PRCD, STK39, NPEPL1, PPP2R5D, PAAF1, TRIM71, CALM2, POLR3K, GPRIN3, ANP32A, C16orf54, BCKDHA, ZNF717, SLC6A20, TTC7A, CNNM2, NPRL2, BOLA1, HEATR3, APBA1, ABCG4, PRMT3,
SERPINF2, RNPEP, CRB1, TPP2, GLCE, LIMD2, MRPS7, PLCG1, POP5, CTBP1, UBR5, SPSB3, CEP19, ACE, MEPCE, TSTD1, SLC26A6, TOPBP1, HVCN1, PTGR3, FAM217B, KCNIP4, ALAS1, TMEM138, TMEM129,
LYNX1-SLURP2, SCGB1D1, CTPS2, CNNM3, GSR, HDAC5, NTPCR, BMP4, ULK3, CTNNBIP1, DDB1, FAM20C, TPTE2, ZNF736, PRRT3, MEGF9, SMARCC2, NR1D2, KLHDC3, ZBED5, RCBTB2, ZNF641, ATG16L2, FAM53B, AFG3L2,
TBX6, FBXL4, ZC3H6, ADRB1, RNF135, DNMT3A, NAGLU, ACTMAP, MPPE1, ZNF629, AGO1, TGM3, TRIM41, ZNF862, GNG7, THEM6, CROCC2, CCNY, UFSP2, KCNK6, FOS, SLC38A3, TFCP2, PRAM1, PDPK1,
SAFB2, ANAPC7, BRI3BP, LYL1, CAMK2G, RGS14, ZNF74, RETREG2, CHURC1-FNTB, MTHFSD, LBHD1, SLC8B1, CNPY4, MCCC1, TANC2, OR2A25, GLMP, STAMBP, ASB8, CYB561D2, BLM, TEPSIN, CXCR5, DLX3, CLCN7,
DENND1C, WDR64, GMCL1, WASHC2C, PI4KA, SNAP29, AMDHD2, MAP3K14, CAPN1, SLC23A1, INPP5B, ABAT, ERLIN1, CEP44, ACAD10, CXCR2, PLA2G6, GBA2, CROT, XPO7, DCUN1D2, SFXN5, ZNF688, TBC1D2, ACACB,
ITGB7, GPAT3, SPRY2, SCAMP2, CIAO2A, ZNF700, MED31, FLII, PDE4A, HSD17B4, ZNF577, POLD1, KIF22, ZNF181, HIRIP3, MKKS, GMPR2, ZNF302, ZSCAN5A, ALG12, NHSL2, ZBTB1, ZKSCAN4, TWF2, TRIM8,
OMG, RXRB, NR2C1, ZNF589, LINGO3, SPATA12, BANF1, ITPK1, KANSL1, VPS45, DHFR2, YPEL2, PACS2, DPH1, GADD45GIP1, TMEM147, LDLRAD2, HYAL2, MAZ, HERC1, ADH5, TADA3, PHKG2, ABHD6, ZNF396,
IDS, ZNF821, ABCA10, CALHM2, LSM14B, GEMIN6, MBLAC2, LOXL3, KNSTRN, RANGRF, BRD3, TOP1MT, ZFAND2B, PAFAH2, TRPV4, NAGPA, ORAI3, NBAS, CYP2R1, APAF1, AK1, FHOD1, GORASP1, BPNT1, SEC14L1,
PDLIM7, SDHAF3, CENPC, RNF103, ELOF1, RAB11FIP1, ASB13, ZMYM6, ANGPTL6, EHMT2, PRSS36, ABCB6, AP3M1, ALDH3B1, SFXN3, ITGAE, ISYNA1, MFNG, CYGB, MPST, CDK19, CD300LB, AGFG2, IGSF5, NUDT16L1,
SETD3, SLC25A35, WDR24, WRNIP1, POLM, ZBTB37, STK38, SP8, HDHD5, RFX7, SLC45A4, SIRT3, CTCF, ZKSCAN8, CHD6, C6orf136, SPPL3, CYB5D2, RIBC2, THAP8, VARS1, SORBS3, C8orf82, KRABD2, GAS2L3,
ARHGAP45, MTFR1L, ARID4A, TBC1D14, KIAA1143, SPOP, ZNF652, CSMD3, DENND2C, ELAC2, TCEAL8, TMEM245, PGP, TRIM2, INSR, TRAK1, LMBRD1, DPP9, FAXDC2, PPM1M, METTL25, OSBPL11, PWWP3A, HMG20A, PFKFB2,
TNRC6C, GAS7, ITGAL, PPOX, CARD10, CHAD, HLTF, DUSP7, MAP3K3, POC1A, MRPL37, PRR12, MCRS1, KNTC1, GPATCH2L, SNAPC2, DELE1, USP4, GTF3C2, OGFOD3, TYW1, ZKSCAN2, ERCC2, ADGRG5, DENND6B,
ZNF362, ABCB7, PDCD4, ZNF445, TUBG2, KCTD7, PTH2R, CXXC1, POLR1G, ZNF808, NTHL1, RBPJ, EXD2, ZBTB4, PKP4, TCP11L2, ZNF606, NAT9, MOSPD2, ZNF676, PPM1F, TDP1, ZFP62, SPPL2A, LPCAT4,
ZNF34, RASL11B, CASD1, USP5, TARBP2, PRKAG1, GPR68, CD101, SLC33A2, NRIP2, MTBP, SIRT2, ATE1, GLE1, FRAT2, RNF44, SLC48A1, FAM234B, ZBTB3, H2AZ2, TUBGCP5, KIZ, PIGX, TIPE2, CBR4,
MIEF2, IPCEF1, ZNF174, ZFYVE1, EPS8L1, PURA, ZRANB1, HHEX, MIF4GD, RTN4R, ZNF546, ZNF552, ADNP, MISP3, NOTCH4, TKFC, ATRAID, ACP5, SIX3, FAM234A, NR3C2, YPEL4, AP3M2, COPS7B, LTB4R,
DOK2, CAMKK1, WRAP53, SLC22A31

Down-regulated or lower (1273):
SRGAP2, CCNYL1, SERPINA1, CRK, RNF19A, CBLL1, TLK2, POLR3C, PLAGL2, TPM3, PSMB4, FYTTD1, SHC1, USP7, GLIPR1, BIN2, CDK16, CXCL8, LYN, PLGRKT, MSN, SMARCA5, ELL2, CHML, OGFR,
IFI44, UBE2N, IFIT2, SH3GLB1, CPM, CFAP58, DNAJB5, ZNF654, ITGB8, ICOSLG, ADORA2A, TNFAIP2, SBNO2, GTPBP4, ALG2, CUL5, PSTPIP2, ELOVL7, SOCS2, FAM107B, ARL8B, STK26, UST, ATP1B1, CD200,
VIM, TBCA, RPL21, STRN3, SPARCL1, MFHAS1, HIF1A, FNBP1, CCSER2, YWHAH, MAPK6, DHX15, LCMT1, RBM17, ARCN1, APOO, PKIG, CCL15, DNAJB11, DUSP5, RAB18, IL12B, BID, USP14, TSFM,
SEC14L2, TNFRSF4, PPP1R18, LIN9, KRR1, TANC1, MORF4L2, ZCCHC7, FUNDC2, NLRC5, IFIT1B, PPP1R15A, LDAF1, NUP153, HHLA1, RAB10, PSMA3, PLEK, NUP98, PRELID3B, CYP2B6, LAMP3, MPP4, TNFRSF9, NPR2,
WDR41, TDG, STMND1, MAIP1, B4GALT4, SRFBP1, IL7R, SMARCA1, RAB12, KPNA1, EMILIN2, MAP2K3, EZR, ADM, HDAC2, ABL2, APOL3, LCOR, NFE2L3, YWHAB, IFIT1, UBE2S, EPOP, SP100, STAU1,
EIF5AL1, PDHX, IL1RN, TWF1, ARFGAP3, C3orf38, WWC2, WSB2, SAP18, NUS1, EHD1, PTBP1, SYNPO, ATP2B1, NUB1, UBP1, KYNU, LRP12, SLC35D3, BCL11A, SVIL, TASOR2, SS18L2, DENND5A, PPP1R12A,
SRGAP2B, ACVR2A, CEP83, DOT1L, GCH1, EIF5A2, UBE2J1, CCR5, NCOA3, MTRF1L, NUP50, APOL2, WTAP, NAV2, EBI3, FSD1L, EIF5, TBK1, SF3B4, MRPL52, MT1E, EDEM1, CD44, TIFA, GALNT14,
UBR4, FIGNL1, CREB1, PANK2, USP42, SLAMF1, PAG1, STEAP1B, NDP, RBM47, RAP2C, LRRC42, DUSP6, TRIM25, CYP27B1, ARHGAP10, HNRNPK, GBP1, CXCL6, CCL3, UNC13A, AIM2, USP33, CHST2, DDI2,
LEMD3, CSAG2, FUT4, EIF2AK2, AGFG1, PLAUR, DGAT2, PDSS1, CACNG2, PARP9, RC3H1, TRPC6, ATP13A3, TRIM26, ATP11C, SCO1, OPTN, UBE2D2, CPNE2, MYH11, UBXN2A, FHIP2A, CEMIP2, RAPGEF2, PAX3,
CMTM6, FZD6, TSPAN33, MTCH1, KHDRBS1, COXFA4L3, USP25, TAGAP, CD80, RNF115, TMEM171, JADE2, EIF2S2, PHACTR2, SELENOI, SDC4, STK40, TPTEP2-CSNK1E, TNFAIP3, FAF2, LRRC3, ATXN1L, TTI2, LIMK2, IPO5,
KARS1, INHBA, SLC6A9, CYTH1, PPTC7, NOL11, MMGT1, GJA1, USP18, RCN1, NKX3-1, USO1, N4BP2L1, DNAAF1, CCNK, DPYSL2, GTPBP1, IER3, WNT5A, EXOC8, IRF8, SEC23IP, NDST2, EIF1B, EXOSC9,
NFKB2, GCGR, IFIT5, DAXX, FKTN, TRAFD1, MED10, DNM1L, PEAK1, RASGRP1, LPGAT1, FASN, G0S2, CSRNP1, SLFN5, SLC41A2, XIRP1, XRN1, MRPL17, ACOD1, GABPB1, NFKBIA, TSLP, NPPC, CLEC19A,
ANO5, EHD4, SLC11A1, SHOC2, FMNL3, METTL1, CEP350, LIG4, ANXA1, GCLM, RBM4, PFN1, VCPKMT, DCTN6, ETF1, SRGAP2C, H3-3B, HSD11B1, BATF2, EML4, DESI2, ANKIB1, BTN2A1, ZC3H7A, SEPTIN11,
GNAI3, ZC3H3, STOM, CDC27, EMC7, SRI, RHOH, FRMD7, RSRC2, SLAMF7, TDRD7, PNPT1, MSANTD3, BIRC3, MAK16, IFIT3, LONRF1, SRP19, POC1B-GALNT4, CFAP46, EIF2S1, C1QTNF1, CCL4L2, SZRD1, PSMA4,
CASP3, TNFSF9, TNIP1, OGFRL1, NRDC, AZIN1, WASL, ITPRIPL2, TCF7L2, PMP22, NSUN3, PRP4K, AFF4, MAP3K5, HCAR2, ZNF841, HIVEP1, ARHGEF11, GPR180, NOM1, TMED7-TICAM2, IER5, JAK2, HLX, SELENOK,
MYO1G, BCAR3, NPTN, KANK1, RIPK2, ZNF101, TRADD, PLAA, EIF3J, ABHD13, CDC42EP4, SOCS1, SLC37A3, SGPP2, VPS37A, CCNC, VDAC1, NGFR, SFT2D2, KDM6B, TCHH, RICTOR, DUSP12, ADA, RAB2B,
PVR, CDC73, MVP, PCMT1, TMA16, ZNF618, ARHGAP24, ACHE, SPATS2L, TMEM170A, GTF2B, ADAR, PSD3, RALGAPA1, LIMA1, IL15RA, RHEB, PRPF3, SRSF5, TRIM31, MYT1, SEC61G, ZNFX1, ACTR10, NIFK,
ZNF189, STARD4, TLR7, RIGI, NFAT5, CLIP1, MARCKS, SBSN, RNF31, ITGAV, WFDC1, B3GNT5, ANKRD33B, TIPRL, PPP2CB, CSF3, TNIK, RWDD1, DYRK3, MICALL2, LONP1, ALPK2, MIER1, IL6, ZUP1,
TPM4, FIBCD1, SAR1A, TMPO, UBE2L3, PRPF40A, SNCG, IBTK, RNF169, EXOC3L4, YBX3, SNX10, PICALM, OXSR1, BRWD3, FEM1C, ZNF200, EIF2A, F3, SAMD9L, ANKFY1, RANBP3L, POTEF, NRAS, RAD9A,
PRKD3, STAT2, DIP2B, RND1, SH2D3A, CCL5, TBC1D22B, MAPKBP1, HERC5, NAA30, TRIM21, WARS1, SLITRK5, APOL6, APBB2, ARF6, POLR1F, PRMT2IP, B3GNT2, TMED5, DNAJA4, NAPSA, COPB1, UBC, PDCD5,
CYRIA, SMAD7, RINT1, HLA-F, RRN3, GAB2, AGRN, C11orf58, TAF2, CLEC4E, RFTN1, ARIH1, SECISBP2L, GTF2E2, RBM8A, NDEL1, STAT5A, KCNMB1, IREB2, SIAH2, TIMM23, LRRC59, ATF7IP2, RSAD2, XBP1,
GPRC5A, PDGFRL, PLK3, HMGCS1, TNFRSF10A, ADAM17, PAICS, STIMATE, RNF152, TYW5, PHACTR4, HS3ST3B1, AMPD3, RNF144B, CHD8, RAB3IP, DRAM1, PTTG1, GNA13, DSE, TMCC2, C1orf174, MARCHF9, PSMB9, CDV3,
TUBB2A, DDX56, TLNRD1, FMN1, SLC25A37, NAMPT, ABTB2, AK4, TRIP10, ARHGDIA, RBPMS2, KPNA2, YEATS2, RBMXL1, PPP1R2, GPR31, CD70, NMI, SOCS3, BATF, TXN2, SCYL2, MEIS2, NAA15, CDH5,
MTHFD2, SRC, IRAK2, TMEM41B, BAZ2A, JAK3, DNAJC7, HIGD1A, JAG1, PIP5K1A, GPR37, BIRC2, PNRC1, SWT1, CEP170, NF1, TMEM63B, PCDHB11, PARP14, TNFSF18, NFKBIZ, RPS12, DLL4, MEFV, STBD1,
KBTBD2, RILPL2, BTG1, MOB4, STK17A, MCTP1, VEZT, OXTR, ELF4, ST3GAL4, THAP3, BLZF1, USP13, NIBAN1, DNAJA1, SOD2, MAMLD1, GPR12, ETV3, MARK3, CLDND1, SLC25A28, SNRPD2, MYO10, CKAP4,
IPO7, ZHX2, GBP2, CCDC50, SMG7, LMBR1, CAPSL, PSMD12, RAB21, TJP2, DNAJC2, POC1B, PXDC1, USP24, TAF1A, KCNK5, PIK3AP1, YME1L1, RAB33A, FKBP5, MT2A, RAP1B, FBXL12, ACTR3, DYNLT3,
OLA1, SEC61B, ACOT9, TUBA1C, CALCOCO2, PSPC1, TP53INP2, PALM2AKAP2, PIM2, INSC, MAP3K4, SLC7A5, GRB10, VDAC2, DDX5, DNAJB6, FNIP2, TRAF3IP2, MMP1, YWHAQ, RASSF3, CYP7B1, PCGF3, PPP2CA, SMURF1,
XPO5, RRAGC, LILRB1, TMEM54, PTPN1, ARHGAP27, DTX4, NAA50, ABI1, DCP1A, IL1B, TNFSF15, ZBTB10, PI4K2B, COX20, USP9X, FSCN1, ERC2, SHISA2, TMEM106A, IGSF8, ARSK, HCK, CDC42EP2, FOXF1,
ZP3, GPR84, BRPF3, FAM133B, PWP1, SRSF4, KIN, ECPAS, ACSL4, PHLDB1, YRDC, SPTB, IRF7, GCNT4, SLC39A8, PSMB2, CNOT4, BTN1A1, TRA2B, SLC11A2, EIF5B, ARID5B, SNIP1, IL27, LNPEP,
IQGAP1, SLC39A6, SLC43A3, CCNA1, BCL3, YWHAE, PTGS2, ACSL5, HPGD, APOBEC3A_B, MB21D2, SEC31A, HIVEP2, MYD88, CATSPERB, ABCF1, FAM177A1, MORC3, TMEM263, CCL19, AGPAT3, PIM3, SLC30A10, UBE3A, N4BP1,
BCL2L1, OR2AG2, TNIP3, RPL22L1, BASP1, NUP54, GDNF, DYNLT1, USP29, PTK2B, TNFRSF10B, SMTNL1, CLEC6A, SLCO5A1, CDK17, NACAD, ILF2, KIF5B, BAG1, PPP1R15B, LARP4B, MINDY3, PPA1, KMO, DGKH,
SESTD1, XRCC6, OR8G5, DOCK4, PATL1, TAX1BP1, TMEM88, AHSA1, ATP6V1G1, SAP30BP, FAM124A, CASZ1, NUP205, CD48, CSNK1G1, NSUN2, MFN1, NCK2, PTP4A1, NUP62, CD40, DYNC1LI2, CCDC59, IL23A, ACSL1,
IFRD1, MAGT1, UBE2L6, DYNC1H1, PCDH15, NFIX, ZNF207, RPS6KC1, CAV2, ADAMTS5, MAML2, GMEB1, HEG1, ZC3H12A, CCDC117, DDX47, BCL2A1, PSMA1, NSMAF, PGAP1, RAB39A, CDK12, EIF1AX, SYN2, IFIH1,
SETX, ZC3HC1, OTUD7B, LRWD1, ANKRD44, CCL3L1, AKIRIN2, PSME2, AIDA, SSBP1, ABCE1, GTF2F1, TNFAIP8, AMIGO2, RRBP1, LAMB3, FERMT2, ZNF394, OLFM2, BCL2, CCM2L, RBBP6, YAP1, CASP7, SGTB,
GCNT2, STX11, PRELID1, IL18, KTN1, MINK1, BRAF, SLC25A32, PSMA5, SEC24A, RELB, ELK4, SIK3, TOR1B, CSDE1, HSPA1A, KPNB1, MTMR2, GPC3, DCLK3, TRMT61A, POLR3D, FJX1, POMP, IL15,
SDE2, RNASE1, GBP4, HABP4, HKDC1, EPM2AIP1, CNTLN, PTX3, PDLIM5, AQP9, SELENOS, ATXN7L1, TNIP2, TFG, MAD2L1BP, CYP21A2, YY2, RASGEF1B, ICE1, SAV1, RAB35, DNAJC3, IFI16, HDIP1, IFI35,
BLOC1S3, FBLN5, PPP1R17, ARID4B, BCL9L, DNPEP, RND3, DVL3, USP12, EPS15, GYPC, GRHL1, CYREN, SLC30A7, PNPLA1, CASP5, TOP1, FFAR2, BAK1, SLC35F5, RNF19B, ANXA3, CD274, CDC42SE1, AEN,
MCMBP, NOP58, DERL1, CFAP161, PFKFB3, TIMP4, UBA6, CHMP4B, PUM3, SERTAD3, SUCO, PUS7, HDX, TCP1, JAK1, ATP2C1, ZBTB17, DHX36, SLC25A25, SMTN, HNRNPC, LAP3, PTPN2, FAM120AOS, SPIC,
SNRPB2, UAP1, NRP2, PANX1, MAP3K8, MED27, CTPS1, REL, ABRAXAS2, DCAF5, GOLGA4, C17orf58, PDE9A, ANXA5, ZBTB38, LITAF, NKAPD1, TCN1, RBM22, DPH3, ZNG1E, APTX, TUBB, MANBAL, MED13,
SNN, PSMB1, NFKBIE, BATF3, SCAF4, GRAMD1A, SRGN, NFYA, TMEM39A, SNAPC1, STON1-GTF2A1L, MFSD2A, RIMOC1, GK, TRIM5, HELZ2, PPID, BCL10, CLINT1, SPATA13, C5orf15, STOML1, ZC3HAV1, KPNA4, PSMA6,
GOLT1B, ZBTB5, RPL36AL, SRSF2, HSPA1B, TAB2, ADRA1B, C22orf42, EPSTI1, RHOG, SSTR2, TRPC4AP, TENT5C, B4GALT1, BTG3, MGAM2, SAT2, UNC13D, NKD1, LRRC40, CCL20, STX5, TBC1D9, XAF1, PNPLA8,
PLEKHF2, ICAM1, ERO1A, SLC39A14, ZNF274, CCL4, P2RX7, RAI1, ZDHHC9, EXOC5, DSTYK, WBP4, EEF1AKMT3, PELI1, RAB8B, KATNBL1, CDKN2A, NFKB1, PLAC8, TMEM47, C1orf21, KCNA3, GPBP1, HLA-E, ALPK3,
CSF2, NOC3L, SLC1A2, SPAG1, BMP6, HUWE1, UBE2D1, BRCA2, NOCT, CCRL2, SHFL, CLCF1, TRIM56, GTPBP2, CCT4, MCL1, ISG15, CAPN2, SBDS, FYCO1, PRRC2C, ARTN, PML, LOC102724023, CACHD1,
NECTIN2, OASL, CUL1, MTMR9, PIWIL4, DRAP1, RASL11A, CCNJ, LRRFIP2, TICAM1, KATNA1, PTGER4, ARHGAP31, SKIL, B3GNT7, ACTG1, ANKLE2, SLCO3A1, OSR2, TAF15, SPAG9, TBATA, WDFY1, PDGFA, ARID5A,
HMBOX1, SLC31A2, SLC2A6, ADPRS, RPS20, APOL1, MLLT11, EIF3I, NT5C2, PRKCE, MRTFA, ARK2N, FZD5, CLIC4, AKT3, ZBTB43, RELA, GALP, PLEKHO2, STAT4, NT5C3A, PPP4R2, ITSN2, CYB5R3, SPHK1,
ARSF, PITPNB, UBE2F, ADGRE5, CFB, FBXO42, HNRNPR, EFNA5, LILRB4, TRIP12, NUDCD1, RNF213, SENP1, PLSCR1, HCAR3, CCDC82, PPP3CC, CRLF3, SIPA1L1, MAPK11, RLF, EIF4G2, COMMD1, AMMECR1L, FBXO6,
HAPLN3, PRRX1, CHCHD2, MX1, PTPN12, RSL24D1, SLC8A3, GNB1, CSRNP2, CSNK1A1, FCAMR, TRAF1, RBM34, OTUD4, ACVR1B, ENPP4, SRSF10, COA1, ATF3, COQ10B, BMPR2, FARP2, RUBCN, BAZ1A, SRP54,
CDC42SE2, UBE3C, PSEN1, IL36RN, SFPQ, MARCHF5, TMEM268, PLAT, CFLAR, SAA2, RNF11, TNFAIP6, UFM1, STX12, ZNF496, DDX60L, MASTL, QPCT, NUDT19, UTP3, CYLD, SCARF1, TARS1, SNX11, AFG2B,
FAM20A, SNRPG, ALCAM, GADD45B, ZC3H12C, GPR132, MTPN, ETV3L, ZCCHC10, LEF1, CD58, MT1A, AP1S3, RHOU, QTMAN, CSTA, PTPRJ, LYRM4, IRF1, DENND4A, IL7, CCDC71L, SLC15A3, HAUS2, SLC8A1,
DTX3L, MMP10, CREB3L4, PPIAL4G, ARF4, BAHCC1, STAT3, SYPL1, MARCHF3, EIF1, UBE2D3, ROCK2, SRSF12, SRSF3, NECAP2, SLC38A1, BRIP1, TIMM23B, PSMF1, CHMP5, SH2D1B, ESF1, LRIF1, FUS, MRPS18A,
AP1G1, MAPKAPK2, FBXO34, B4GALT5, UBE2E2, MACC1, PDE4B, CLIC1, LIFR, PRKAG2, IFNGR2, SAMTOR, HECTD2, FNDC3B, ZNF277, MMP25, DDX3X, PLIN4, CEBPD, PPM1K, H4C15, MRPS24, UXS1
